Set: BB-55-JH29_0.1uM
Species: Homo sapiens
Database: Harmonizome dataset NIBR DRUG-seq U2OS MoA Box Gene Expression Profiles
Description: Dose=0.1uM (Novartis)
Set type: drug perturbation
Association: gene-drug perturbation associations by differential expression of gene following drug perturbation
Measurement: gene expression by RNA-seq

Increased expression (30):
SF3B6, RPS16, RPS15, ADGRA1, SURF1, COX8A, VAPA, RABAC1, HSPB1, MRPL37, DHPS, EIF5AL1, ABHD14B, NUTF2, MYL6, VPS28, RPS5, WBP1, SCAND1, NDUFB10, RPL18, PDZD2, ZNF90, LAMTOR4, AP2S1,
PPDPF, RPS14, POLR2E, EIF6, RPL18A

Decreased expression (18):
UBA2 SMG1 C14orf119 TMEM98 NCK2 HNRNPA0 YBX1 URB1 EIF4ENIF1 GXYLT2 RPS23 DNASE1L1 CASP4 CHCHD1 TOMM7 TLNRD1 RPS8 RPS20
